Gene set: Down-regulated Genes In Cerebellum Of Cic KO Vs WT Mice GSE108254
Species: Mus musculus
Database: Enrichr library HDSigDB Mouse 2021
Study: GSE108254
Set type: gene signatures collected for Huntington's disease research
Resource: https://www.hdinhd.org/

Genes (29):
Neb, Ung, Sparc, Hapln2, Bmp5, Neurod6, Ccdc63, Sdc1, Cpne6, Kcnk13, Prr16, Col9a2, Lrrtm4, Agt, Ramp3, Gdf10, Cldn11, Fam163b, Cdh19, Cic, Cripto, Tmie, Nppc, Txlnb, Egln3,
Smco3, Syde1, Pcsk1, Slc4a1
